# CPC008 VCAP 6H-BRD-U88878891-10.0

Organism: Homo sapiens
Source: Enrichr library LINCS L1000 Chem Pert
Set type: genes differentially expressed after treatment with a drug or compound
Resource: https://clue.io/

Up-regulated or higher (13):
- CD84 (CD84 molecule)
- CRLF2 (cytokine receptor like factor 2)
- ERLIN1 (ER lipid raft associated 1)
- ETHE1 (ETHE1 persulfide dioxygenase)
- FHL2 (four and a half LIM domains 2)
- FKBP4 (FKBP prolyl isomerase 4)
- GCAT (glycine C-acetyltransferase)
- GOLGB1 (golgin B1)
- HLA-DMA (major histocompatibility complex, class II, DM alpha)
- PLXND1 (plexin D1)
- RPN1 (ribophorin I)
- SMC3 (structural maintenance of chromosomes 3)
- TFDP1 (transcription factor Dp-1)

Down-regulated or lower (24):
- ADA (adenosine deaminase)
- BRD3OS (BRD3 opposite strand)
- CAPRIN1 (cell cycle associated protein 1)
- CYLD (CYLD lysine 63 deubiquitinase)
- DCAF11 (DDB1 and CUL4 associated factor 11)
- IGHM (immunoglobulin heavy constant mu)
- IL27RA (interleukin 27 receptor subunit alpha)
- JAG2 (jagged canonical Notch ligand 2)
- KDM4A (lysine demethylase 4A)
- KRIT1 (KRIT1 ankyrin repeat containing)
- MARS1 (methionyl-tRNA synthetase 1)
- NPRL3 (NPR3 like, GATOR1 complex subunit)
- NRF1 (nuclear respiratory factor 1)
- PAGR1 (PAXIP1 associated glutamate rich protein 1)
- PRKX (protein kinase cAMP-dependent X-linked catalytic subunit)
- RELB (RELB proto-oncogene, NF-kB subunit)
- RPAIN (RPA interacting protein)
- SH2D3A (SH2 domain containing 3A)
- SOS2 (SOS Ras/Rho guanine nucleotide exchange factor 2)
- TAF4 (TATA-box binding protein associated factor 4)
- TAPBPL (TAP binding protein like)
- TAX1BP1 (Tax1 binding protein 1)
- TRPM3 (transient receptor potential cation channel subfamily M member 3)
- WASHC3 (WASH complex subunit 3)
